Organism: Homo sapiens
Source: Harmonizome dataset Carcinogenome Chemical Perturbation Carcinogenicity Signatures
Set type: small molecule perturbation
Association: gene-small molecule perturbation associations by differential expression of gene following small molecule perturbation
Measurement: gene expression by L1000 assay

Increased expression (31):
GPER1, PPARG, GPATCH8, STIMATE, PHKG2, P4HTM, MYLK, INPP4B, CSK, HERC6, NMU, CYCS, MEF2C, GARRE1, SNAP25, GRWD1, ABHD6, ZNF589, IKBKE, ADAM10, NOSIP, DRAP1, CDPF1, DDX42, LPAR2,
KIF14, DERL2, YIPF1, ICAM1, NLRP2B, WDTC1

Decreased expression (27):
IARS2, DHRS7, PCNA, HERPUD1, UBE3C, EGF, ISOC1, MRPS2, OXA1L, VAT1, CCNB2, CCNB1, ITGB1BP1, LDHD, TARBP1, ADI1, WASHC4, MAPK13, CDC25B, VDAC1, HMGCS1, ZW10, LYPLA1, EIF5, MAP4K4,
DENND10, MSH6

Set: CRCGN012_HEPG2_24H:I11
(3s,16r,17s)-17-acetyl-3-hydroxy-10,13-dimethyl-2,3,4,7,8,9,10,11,12,13,14,15,16,17-tetradecahydro-1h-cyclopenta[a]phenanthrene-16-carbonitrile 1.32 um perturbation at 24 h in HEPG2 (Carcinogenome)
